Organism: Homo sapiens
Source: Harmonizome dataset CMAP Signatures of Differentially Expressed Genes for Small Molecules
Set type: small molecule perturbation
Association: gene-small molecule associations by differential expression of gene following small molecule perturbation
Measurement: gene expression by microarray

Increased expression (97):
ACTC1, ALK, ALPK1, ARHGEF10, ATF3, BRS3, CACNA1G, CALD1, CARD10, CBLIF, CCKAR, CCL13, CDC42EP3, CHI3L2, CNN3, COL2A1, CRISP2, CRYAB, CXCL8, CXCR2, CXCR4, CYP4F8, DAZL, DENND5B, DLK1,
EGR1, FAM149A, FAM30A, FBXO40, FGF18, FOS, FYB1, FZD8, GCM1, GNA15, GNGT1, GPC3, GRIA3, GRIK1, GRM8, H1-5, H1-6, H3C2, HBEGF, HP, HSPA1L, HSPA6, ID4, IRAK3, JAM3,
JMJD6, JUN, KIF1C, KLF1, KLF13, KLF6, KLK13, LAMB4, LDB3, LILRB3, MID1, MIP, MXD1, NAG18, NFATC1, NHERF2, NKX2-1, NR4A2, OGA, OR6A2, PBOV1, PCK1, PDE4C, PKD1L1-AS1, PKD2L2,
PRDM9, PTGDS, PTGER3, RGCC, RGS2, RPL35A, RRN3P1, RUNX1, SLC2A3, SLCO1B1, SPTBN4, SPTLC3, TCL6, TENT5C, TFAP2B, TFEB, TGFB2, TPP1, WIF1, YWHAH-AS1, ZNF426, ZNF721

Decreased expression (98):
- FGD1 (FYVE, RhoGEF and PH domain containing 1)
- ADGRG6 (adhesion G protein-coupled receptor G6)
- ANKS1A (ankyrin repeat and sterile alpha motif domain containing 1A)
- MAST3 (microtubule associated serine/threonine kinase 3)
- TUBGCP5 (tubulin gamma complex component 5)
- ZNF652 (zinc finger protein 652)
- GOLGA3 (golgin A3)
- STRN (striatin)
- LOC730101 (uncharacterized LOC730101)
- ANKFY1 (ankyrin repeat and FYVE domain containing 1)
- VGF (VGF nerve growth factor inducible)
- PRRG1 (proline rich and Gla domain 1)
- HERC2 (HECT and RLD domain containing E3 ubiquitin protein ligase 2)
- SYCP2 (synaptonemal complex protein 2)
- PLD3 (phospholipase D family member 3)
- CCP110 (centriolar coiled-coil protein 110)
- ZNF35 (zinc finger protein 35)
- MXD3 (MAX dimerization protein 3)
- TMEM242 (transmembrane protein 242)
- MDM4 (MDM4 regulator of p53)
- ZNF629 (zinc finger protein 629)
- IRF6 (interferon regulatory factor 6)
- SMG1 (SMG1 nonsense mediated mRNA decay associated PI3K related kinase)
- ADGRA3 (adhesion G protein-coupled receptor A3)
- HERC1 (HECT and RLD domain containing E3 ubiquitin protein ligase family member 1)
- FAM169A (family with sequence similarity 169 member A)
- RAPGEF6 (Rap guanine nucleotide exchange factor 6)
- EFNA3 (ephrin A3)
- SGPP1 (sphingosine-1-phosphate phosphatase 1)
- TRPS1 (transcriptional repressor GATA binding 1)
- PLEKHM2 (pleckstrin homology and RUN domain containing M2)
- NOD1 (nucleotide binding oligomerization domain containing 1)
- GPRASP1 (G protein-coupled receptor associated sorting protein 1)
- MBTPS2 (membrane bound transcription factor peptidase, site 2)
- BLNK (B cell linker)
- NOL12 (nucleolar protein 12)
- ZNF510 (zinc finger protein 510)
- BCL11B (BCL11 transcription factor B)
- ACTR8 (actin related protein 8)
- AGL (amylo-alpha-1,6-glucosidase and 4-alpha-glucanotransferase)
- TRIM21 (tripartite motif containing 21)
- SLC36A1 (solute carrier family 36 member 1)
- NACC2 (NACC family member 2)
- WDR44 (WD repeat domain 44)
- LHFPL2 (LHFPL tetraspan subfamily member 2)
- ATP11B (ATPase phospholipid transporting 11B (putative))
- NHLRC2 (NHL repeat containing 2)
- PEX26 (peroxisomal biogenesis factor 26)
- MCOLN1 (mucolipin TRP cation channel 1)
- RFTN1 (raftlin, lipid raft linker 1)
- ROBO1 (roundabout guidance receptor 1)
- SLC9A8 (solute carrier family 9 member A8)
- C1QTNF3 (C1q and TNF related 3)
- VIPR1 (vasoactive intestinal peptide receptor 1)
- ACSL4 (acyl-CoA synthetase long chain family member 4)
- IPPK (inositol-pentakisphosphate 2-kinase)
- SLC35E2A (solute carrier family 35 member E2A (pseudogene))
- SYNE2 (spectrin repeat containing nuclear envelope protein 2)
- ATAD5 (ATPase family AAA domain containing 5)
- TET3 (tet methylcytosine dioxygenase 3)
- PAIP2B (poly(A) binding protein interacting protein 2B)
- VLDLR (very low density lipoprotein receptor)
- SYNRG (synergin gamma)
- MICAL3 (microtubule associated monooxygenase, calponin and LIM domain containing 3)
- PIK3R2 (phosphoinositide-3-kinase regulatory subunit 2)
- MGA (MAX dimerization protein MGA)
- CBL (Cbl proto-oncogene)
- RAB11FIP1 (RAB11 family interacting protein 1)
- SACS (sacsin molecular chaperone)
- DCP2 (decapping mRNA 2)
- AGO2 (argonaute RISC catalytic component 2)
- SLC3A1 (solute carrier family 3 member 1)
- ZNF106 (zinc finger protein 106)
- ZFYVE16 (zinc finger FYVE-type containing 16)
- CILK1 (ciliogenesis associated kinase 1)
- SUV39H2 (SUV39H2 histone lysine methyltransferase)
- MTCP1 (mature T cell proliferation 1)
- CES3 (carboxylesterase 3)
- CCDC85C (coiled-coil domain containing 85C)
- MPP3 (MAGUK p55 scaffold protein 3)
- EPB41L5 (erythrocyte membrane protein band 4.1 like 5)
- PTPRU (protein tyrosine phosphatase receptor type U)
- NPIPB3 (nuclear pore complex interacting protein family member B3)
- GTF2H2B (general transcription factor IIH subunit 2B (pseudogene))
- PADI1 (peptidyl arginine deiminase 1)
- MAP3K2 (mitogen-activated protein kinase kinase kinase 2)
- USP5 (ubiquitin specific peptidase 5)
- CRY2 (cryptochrome circadian regulator 2)
- POLA1 (DNA polymerase alpha 1, catalytic subunit)
- TULP4 (TUB like protein 4)
- MGC12488
- OTUB2 (OTU deubiquitinase, ubiquitin aldehyde binding 2)
- XK (X-linked Kx blood group antigen, Kell and VPS13A binding protein)
- ADCY6 (adenylate cyclase 6)
- AP1S1 (adaptor related protein complex 1 subunit sigma 1)
- STAG3L4 (STAG3 cohesin complex component like 4 (pseudogene))
- PIKFYVE (phosphoinositide kinase, FYVE-type zinc finger containing)
- SREK1IP1 (SREK1 interacting protein 1)

Set: sanguinarine-4168
